# KISS1R FBS

Organism: Homo sapiens
Source: Enrichr library LINCS L1000 Chem Pert Consensus Sigs
Set type: genes differentially expressed after treatment with a drug or compound
Resource: https://maayanlab.cloud/sigcom-lincs/#/Download

Up-regulated or higher (248):
ABCA8 ABHD6 ACKR1 ACOX2 ACTA2 ADGRA3 ADGRG2 AGTR1 AHNAK2 ALDH1A3 AMOTL2 ANGPTL2 APOL1 ATP10D AUTS2 BCHE BDH2 BHMT2 BLNK BLVRB BPGM CA12 CACNB2 CALCOCO2 CAPZB
CBS CCL5 CD200 CD99 CDC7 CDK8 CEACAM6 CELSR1 CEP70 CERS6 CFH CKB CLEC11A CLEC3B CLOCK CNN3 COL7A1 COMP CORO1C CPS1 CPT1A CREB3L2 CRIP1 CRLF1 CSNK2A2
CST6 CST7 CXCL14 CXCL9 CYBRD1 CYP26B1 CYP2A6 DBI DCLK1 DCUN1D4 DDT DHTKD1 DLX2 DNASE1L3 DNTT DOCK10 DZIP1 EFEMP1 EFHD1 EIF1AY EIF2S3 EIF3H ELOVL4 ENAH EPHB2
ERAP2 ERVMER34-1 ETNPPL EZR FADS2 FAM234B FAP FASN FEZ1 FGFR3 FKBP11 FNBP1L FOXD1 FUT9 FXYD5 GAD1 GAL GANAB GAS6 GJA1 GLUL GNG5 GPI GPSM2 GRB14
GREM2 GRIA2 GSTM3 GSTP1 GZMB HAS1 HDGF HDGFL3 HIGD2A HILPDA HLA-DPB1 HLA-DQB1 HMGB1 HOXA1 HS2ST1 HSD11B1 HSD11B2 HSD17B6 ID1 ID3 ID4 IFITM1 IFITM2 IFITM3 IGLL1
IL32 IMPDH2 INHBA ISCU IVNS1ABP JADE3 KANK2 KCNE4 KCNG1 KCNJ15 KCNN4 KRT14 LAMP1 LOXL1 LSR MAPKAPK2 MDFIC MFAP3L MICALL1 MKNK2 MMP9 MNAT1 MOK MPDZ MPO
MPP1 MS4A1 MSX1 MT1F MT1G MT1M MT1X NAT2 NDUFB4 NETO2 NKG7 NMU NOTCH1 NPR3 NUDT9 OPN3 ORC1 OXA1L P4HA2 PALLD PCCA PCOLCE2 PCSK6 PDLIM1 PHKA1
PIM1 PLEKHO1 PLIN2 PLTP PNN PPIG PPP1R3C PRF1 PRKD1 PROCR PSD3 PTGDS PTGES PYGB QPCT QRSL1 RAB13 RASL11B RASL12 RBPMS RCN1 RFC5 RIDA RNF130 RPL14
RXRA S100A2 S100A8 SCRG1 SDC4 SEC62 SERPINB2 SHISAL1 SLC14A1 SLC16A1 SLC22A4 SLC25A14 SLC35G2 SLC39A14 SLC47A1 SLC6A15 SLC6A8 SLC7A1 SMAD6 SMAD7 SPART SPHK1 SRC SRPX TAF12
TBC1D1 TBX3 TCF4 TCTA TFF1 TGFBI TGFBR3 TIMELESS TIMP1 TMEM158 TNC TNFRSF10B TSPAN7 U2AF1 UBE2G2 UGT2B28 USP46 VDAC1 WASF1 YES1 ZDHHC6 ZFP36L2 ZMIZ1

Down-regulated or lower (247):
AACS, ADAM10, ADAM9, ADGRF5, ADI1, AFP, AGA, AHSG, AKR1C3, ALAS1, ALB, ALOX5AP, ANXA3, ANXA5, APOA2, APOC1, APOC2, APOH, APOLD1, ARHGEF2, ARMCX3, ARMCX6, ASNS, ASPN, ATF3,
BATF3, BCL2A1, BEX3, BEX4, BHLHE41, BMPR1A, C2CD5, C3, C4BPB, CA2, CCL20, CCN2, CDC42, CDH3, CDH6, CDKN2C, CHL1, CIAPIN1, CKS2, CLC, CLEC7A, COL4A5, COPS4, COQ8A, CPD,
CPSF4, CSTA, CTSC, CX3CR1, CXCL8, DCP2, DHRS2, DLC1, DLK1, DNAJB1, DNAJB6, DNAJC15, DPYSL3, EGR1, EGR3, EHBP1, EMP1, ENOPH1, EPCAM, ESRP1, ETFB, EVI2A, F2RL1, FAM111A, FBP1,
FCGBP, FGFR1, FIS1, FOLR1, FOS, FOSB, FRMD4B, FZD6, GADD45A, GALNT3, GOLGA8A, GPC3, GSPT2, GUCY1A1, GULP1, HLA-DMB, HLA-DQA1, HOXC6, HTR2B, ICAM2, IFIT1, IFRD1, IGF2BP3, INPP5F, ISG20,
ISOC1, ITGB1BP1, ITPR3, KRCC1, LEPROT, LGALS4, LRIG1, LST1, LTF, LY96, LYN, LYPD1, MAGEA3, MAGT1, MANSC1, MBNL2, MBP, MDK, MEIS1, MORC4, MOXD1, MPC1, MTUS1, MXRA5, MYH10,
NAV3, NDFIP1, NEDD9, NEK7, NES, NGRN, NHERF1, NLRP2, NR1D2, NR2F1, NR3C1, NRIP1, NT5DC2, NUSAP1, NXT2, ODC1, OGFRL1, OIP5, OSBPL3, P4HTM, PANK3, PAPSS2, PCLAF, PDZD2, PEG10,
PEG3, PERP, PHACTR2, PHLDA1, PJA2, PKIA, PLAC8, PLEKHB1, PLEKHF2, PLK2, PLLP, PLS1, PLS3, PLXNC1, PODXL, PPIP5K2, PRKAR2B, PROM1, PSMD10, RBP1, RELN, RGS1, RGS4, RGS5, RIMS2,
RND3, RPS4Y1, RRM2, S100A7, SAMSN1, SELENOP, SERINC5, SERPINA1, SEZ6L2, SFRP1, SFRP4, SGCE, SGK1, SGMS1, SH3TC1, SLC12A2, SLC25A46, SLC2A5, SLC35A1, SLPI, SMCO4, SMS, SMURF2, SNAP23, SNCA,
SOCS1, SOCS2, SORL1, SPON2, SPRR3, SQOR, SRPK2, SSPN, SUCLG2, SUN1, SV2B, SVIL, SYBU, TF, TGFA, THBS1, THBS4, THOC7, TIMM17B, TIMM22, TIMM8B, TLK2, TM4SF1, TMED7, TMEM164,
TMEM87A, TNFRSF11B, TNFSF13, TREM2, TRIB2, TRIM14, TRIP4, TSPAN8, TSPYL5, TXNDC9, UBE2E3, UCP2, UGDH, VAMP7, VAMP8, VNN2, WWTR1, ZC2HC1A, ZFAND6, ZNF106, ZSCAN31, ZWINT
